# WDR73

Organism: Homo sapiens
Source: CM4AI KOLF21J CRISPRi Gene Perturbation Atlas, Harmonizome

Up-regulated genes (258):
C10orf71, SRGAP2C, MEIS2, BMP5, TCN1, PLK5, NDUFV2, LRRC10B, INHBC, MAMLD1, SUMO2, SQLE, C5orf15, NRGN, SMOC2, LHX9, CYP4Z1, SMIM31, PFN4, SSX2B, HSF2, ZNF747, ZNF541, ETV3L, VSTM1,
SP3, ZNF492, SPINT1, CHRND, C11orf91, CPO, PTPRN2, SRA1, HNRNPLL, OLIG1, VWC2L, GPR132, CEP41, CAMLG, LGALS14, MGP, ELOF1, ALKAL1, SLC26A9, SSX3, HIPK4, RIN1, DUSP13B, DUSP9, IL11,
NKX2-6, AMDHD1, OR51M1, GJB1, DLK2, HES3, KCNS1, CHN1, TAS2R43, LRRC15, PLA2G5, FBXO43, CACNG2, AIPL1, KCNE2, KCNA6, BTG4, NPFF, TSKS, DYNC2I1, UNC13C, HMX2, BNC1, SLC25A34, NCCRP1,
DRD1, GJD2, WNT6, MRC1, SLC5A7, BRICD5, FAM153A, FSAF1, MLN, GPR75-ASB3, ZNF627, LIMK2, CD83, ADH6, PTK6, FMO1, ISL1, FGF17, PTPRC, MINAR2, ZNF320, TGM2, KLK4, PLA2G12B, VAX2,
GOLGA6C, UGT1A8, SSB, ITGA8, PADI6, VWA5B1, LXN, ZNF708, CDHR4, SLC43A3, PLAAT2, CCN3, KLHDC1, LMNTD1, SDHAF4, PRR4, PRODH, CCDC121, ZNF703, OPRK1, ALLC, VEGFD, PCDHGA12, CASP2, GREM1,
GNB4, MYPN, ELSPBP1, AKR7L, POMC, LMX1B, F5, C20orf144, VCAM1, ARK2N, FAM221B, ADIPOR1, SPMIP9, SLC30A4, MB, TMEM52B, SLC4A9, TRPC7, ABI3, PADI3, PVRIG, DRC7, NR4A3, SLC25A48, PDE7B,
HMGB4, SOX21, FAM81B, EXOC1L, MUC13, GREP1, PRICKLE1, APBB3, INHA, SLC36A4, ERVFRD-1, CT55, NRG2, AZGP1, CXCR6, CFAP119, FGD3, CXCR2, PABPC4L, ABI2, GRIN1, ZNF644, ACKR2, COX7B2, SPINK14,
NEK10, PNLIPRP3, LTBP2, CCDC154, NPIPA9, ACER1, CACNA2D4, ARL11, AARSD1, KRCC1, SPATA7, CLIP4, OXGR1, TM4SF19, TRPV3, BRINP3, NRDE2, SQOR, MIB2, PRR15L, ARL16, NEUROD2, HSPB9, SCOC, FOSB,
ACSS1, VTCN1, ZNF528, OCM2, PLEKHG4, PCDHGA11, PRG2, METAP1D, GSDMA, GBGT1, TTLL9, ADGRE3, ALOXE3, NRN1, B4GALNT1, LRRC26, NPIPA7, SPDEF, OR2AG2, ESD, TCEAL2, FPR1, CD19, APOB, ANGPTL8,
GYPB, RAB6B, RUNX3, CYP3A43, P2RX6, TMED2, NR1I3, GJA3, IFNE, PRRT4, GFI1B, GPRC5A, REELD1, OR52N2, TBX1, ZBED6, C20orf204, GPR26, DUSP8, GPC6, KDM4A, DDX19A, CTAGE9, HIBCH, POPDC2,
RIMBP2, CEACAM5, BSN, HPX, TMC8, OTUD6A, HS3ST6, RSPH10B2
